Organism: Homo sapiens
Source: Enrichr library LINCS L1000 Chem Pert Consensus Sigs
Set type: genes differentially expressed after treatment with a drug or compound
Resource: https://maayanlab.cloud/sigcom-lincs/#/Download

Up-regulated or higher (247):
ABCC3, ABHD11, ADARB1, ADI1, ADORA2B, AGRN, AK1, ALOX5, AMIGO2, ANGPTL4, AP2S1, APBA2, APOC1, APOE, ARHGEF12, ASL, ASPM, ASS1, ATP5MG, AURKB, AZGP1, BABAM1, BDKRB1, BIRC5, BSG,
C1QA, C1QB, C1R, C1S, C3, C7, CADM1, CALR, CAMP, CASP2, CCL19, CCL21, CCNA2, CCNB1, CCNB2, CCR2, CD55, CDC25B, CDC7, CDCA3, CDCP1, CDH6, CDK5R1, CEMIP, CHI3L1,
CKAP2, CKS2, CNN2, CNPY3, CNR1, COA3, COL6A1, COTL1, CTSC, CXCL13, CXCL9, CYP2A6, DACT1, DCPS, DDX56, DHCR24, DHPS, DLGAP5, DLX2, DSE, ESYT1, EVI2A, EXT1, FABP7, FBN2,
FCGR2A, FCGR2B, FCN3, FEN1, FEZ1, FKBP4, FOXD1, FOXM1, FPR1, FSD1, FZD2, G6PC3, GAP43, GINS2, GNAS, GNG10, GOT2, GPX3, GRK5, GRWD1, GSTT1, GTPBP8, HAMP, HLA-DQB1, HMBS,
HOMER3, HSD17B6, HSPA6, HSPA8, HTRA1, HYOU1, IFI30, IFITM2, IFITM3, IFRD2, IKZF1, IMPA2, IPO13, JPT1, KCNE4, KCNS3, KIF20A, KIF4A, KRT18, KRT7, LCN2, LDLRAP1, LMNB1, LOX, LPCAT1,
LRRN3, LSM3, LSM5, MAN1C1, MAPK13, MARCO, MBTPS1, MCM5, MCM6, MCRS1, MGAT4A, MNDA, MOCOS, MOK, MRPS2, MRPS30, MS4A6A, MSRB1, MTCL1, MTMR2, MTRR, MYBL1, NDFIP1, NDUFB2, NELL2,
NETO2, NIF3L1, NME1, NNMT, NOS3, NOTCH1, NPTX2, NQO1, NUSAP1, ODC1, OSBPL3, OTULINL, P2RX5, P2RY13, P3H2, PAX6, PCNA, PIK3R3, PKM, PLA2G2A, PLAAT4, PLK1, PLS3, PMM2, POLR3K,
POP7, PRC1, PRDX2, PRKD3, PSRC1, PTS, PTTG1, PVALB, PXDN, RAB20, RACGAP1, RANBP1, RHOB, RHOBTB3, RNASEH2A, RNF125, RPA3, RRM2, SC5D, SCO2, SDC1, SECTM1, SERPINE2, SHB, SHROOM2,
SLC1A3, SLC20A1, SLC25A14, SLC38A2, SLC4A4, SLCO4A1, SNRNP25, SNX10, SORL1, SPRY2, SRM, STC1, STEAP3, STUB1, TACC3, TBC1D16, TENT5C, TFRC, TGFBI, TGM2, THAP7, TLE5, TMEM106C, TMEM45A, TMT1A,
TNFRSF11B, TOP2A, TPM4, TPX2, TRAPPC3, TRAPPC4, TRIB3, TRIP13, TRMT2B, TRMT5, TUBA4A, TUBB3, TUBB4B, TUBG1, TXNDC9, TYMS, TYROBP, UBE2C, UCP2, UFD1, WASF1, ZWINT

Down-regulated or lower (248):
PDE4B, KRT1, PHLDA1, JMJD1C, EYA2, CDKN1A, GNAI1, TM4SF4, ITM2A, GLUD2, PNMA8A, CD38, NOVA1, ACSL5, CPM, MMP7, CXCL14, ZKSCAN1, MYB, FAM171A1, SPINK1, GAPDH, MEF2C, FGF13, ADD3,
SNAP25, GPR137B, MTUS1, MT1H, CD52, HSPA2, CYP26B1, BMP4, FBXL12, PRKCH, SPRR1A, PFKL, CYP1B1, FZD6, GNA15, UBR5, B4GALT4, KRT5, FGFR1, SMAD2, THBS1, PLA1A, SQSTM1, P2RX4, ECM1,
SPINK5, KLF4, SEC63, REV3L, S100A7, DAPK1, MARCKS, GJA1, FGB, LIMS1, COL5A2, ZNF185, ABLIM1, ITGA6, SOX9, CD93, SPINK2, CA2, SELP, RIPK2, IRS1, NTRK2, USP7, BTG1, AKR1B10,
VEGFD, FN1, RHCG, CNN3, LY75, SPRR1B, SERPINB3, FNDC3B, CRCT1, ABCG2, ADIRF, PDGFD, GUCY1A1, GSN, OGN, HNMT, USP25, CLIC3, AHCYL1, SPP1, MYBPC1, ATF3, TNFSF4, MSMB, AK4,
PBX1, CNTN1, PER2, CAPN3, TYRP1, CD74, MNAT1, ANXA5, POSTN, CLDND1, ALDH1A1, NT5E, COCH, CD36, GALNT7, MATN2, CXCL2, S100P, CREB1, RNASE1, LY6D, PEG3, GATM, IMPDH2, GLTP,
MALL, PPP1R16B, IFI44L, RGCC, CCN2, FBXW7, SERPINB9, CSGALNACT1, SULT1C2, E2F2, EPB41L3, SAT1, MSX1, ATP6V1C1, PALMD, STEAP1, CXCL5, TM9SF3, KRT6B, KRT13, PRKCB, BEX4, ELF5, CEACAM5, CLU,
GASK1B, SEC62, ETS2, ARMCX3, SPRR3, TPD52, SERPINB2, MMP12, GREB1, ESR1, BTG3, TSPYL5, ALCAM, NFATC4, SPRY1, MX1, CSTB, EIF1AY, PTBP2, CXCL3, NFKBIE, ADAM8, AKT3, HLA-DRA, IL1RN,
COL3A1, FABP4, CXCL8, PLEKHA5, FABP5, SERINC5, PRNP, ROR1, RMND5A, KLF5, OLFML2A, SRC, PKP1, DKK1, GABRP, ERG, CALML3, AQP1, SIRT3, KRT14, MME, TCEAL9, ANGPT2, CXCL1, MTMR11,
EFHD1, HLA-DRB1, ZC3HAV1, NPIPA1, SYT1, BTG2, ACOT9, IGFBP2, TUBB2A, GSTP1, SLC39A4, CAPN6, CX3CL1, CHST15, ALDH1A2, THOC2, LRRFIP1, PDE8B, SH3BGRL, MAFG, TP63, ANO1, APOD, AREG, SPAG9,
TACC1, AZIN1, RAP1B, SLC35E3, PRKCQ, SLC7A11, BEX1, CD40, ADGRG2, TSC22D2, HEY2, PLA2G7, MMRN1, COLEC12, CPT1A, TMC5, IFI27, KIF5B, GSDME, MAGED2, MXRA5, OXTR, FMO1

Set: Eplerenone
